Organism: Homo sapiens
Source: Harmonizome dataset LINCS L1000 CMAP Signatures of Differentially Expressed Genes for Small Molecules
Set type: small molecule perturbation
Association: gene-small molecule associations by differential expression of gene following small molecule perturbation
Measurement: gene expression by L1000 assay

Increased expression (30):
- DHCR24 (24-dehydrocholesterol reductase)
- GJA1 (gap junction protein alpha 1)
- HEBP1 (heme binding protein 1)
- AMACR (alpha-methylacyl-CoA racemase)
- LTF (lactotransferrin)
- SFTPA2 (surfactant protein A2)
- IFRD2 (interferon related developmental regulator 2)
- SERPINA1 (serpin family A member 1)
- GDPD5 (glycerophosphodiester phosphodiesterase domain containing 5)
- SULT1A1 (sulfotransferase family 1A member 1)
- GALNT3 (polypeptide N-acetylgalactosaminyltransferase 3)
- CHL1 (cell adhesion molecule L1 like)
- GATM (glycine amidinotransferase)
- AKR1C2 (aldo-keto reductase family 1 member C2)
- FGB (fibrinogen beta chain)
- PURA (purine rich element binding protein A)
- CH25H (cholesterol 25-hydroxylase)
- TCFL5 (transcription factor like 5)
- CST3 (cystatin C)
- HP (haptoglobin)
- TPD52L1 (TPD52 like 1)
- 1060P11.3
- ABAT (4-aminobutyrate aminotransferase)
- KCNJ16 (potassium inwardly rectifying channel subfamily J member 16)
- FAS (Fas cell surface death receptor)
- AKR1C1 (aldo-keto reductase family 1 member C1)
- FGFR3 (fibroblast growth factor receptor 3)
- AGT (angiotensinogen)
- CPVL (carboxypeptidase vitellogenic like)
- RAB40B (RAB40B, member RAS oncogene family)

Decreased expression (46):
LUM, ITGB1, PTGER4, SIK1, ARL4C, CCN1, PRNP, LGALS1, CD69, TUBB2B, RGCC, ATF3, CPM, SLC6A8, DOCK4, IARS2, ODC1, ITGA6, EPAS1, VTCN1, PDE4B, BIRC3, IER3, CD52, CRABP1,
SPRY1, EFEMP1, MCAM, CSRP1, PLAU, VCAM1, TENT4A, THBS1, CCN2, RGS1, PHLDA1, MAFF, CXCL11, ANPEP, GABRP, FKBP1A, SCGB1D2, TMSB15A, DUSP6, SLC2A3, SERPINE1

Gene set: BRD-A09533288_VERAPAMIL HYDROCHLORIDE_HEPG2_6.0_h_10.0_um
